SLC27A2
Homo sapiens, Harmonizome dataset LINCS L1000 CMAP CRISPR Knockout Consensus Signatures

solute carrier family 27 (fatty acid transporter), member 2. The protein encoded by this gene is an isozyme of long-chain fatty-acid-coenzyme A ligase family. Although differing in substrate specificity, subcellular localization, and tissue distribution, all isozymes of this family convert free long-chain fatty acids into fatty acyl-CoA esters, and thereby play a key role in lipid biosynthesis and fatty acid degradation. This isozyme activates long-chain, branched-chain and very-long-chain fatty acids containing 22 or more carbons to their CoA derivatives. It is expressed primarily in liver and kidney, and is present in both endoplasmic reticulum and peroxisomes, but not in mitochondria. Its decreased peroxisomal enzyme activity is in part responsible for the biochemical pathology in X-linked adrenoleukodystrophy. Alternatively spliced transcript variants encoding different isoforms have been found for this gene. [provided by RefSeq, Apr 2009] (NCBI Entrez Gene Database, 11001)

Link: https://ncbi.nlm.nih.gov/gene/11001
Set type: gene perturbation
Association: gene-gene associations by differential expression of gene A following perturbation of gene B
Measurement: gene expression by L1000 assay

Increased expression (250):
GAPDH, PLN, CD36, DNAJA3, PDGFC, CXCL14, GNAS, LGALS13, CDCA4, ADGRF5, MYH11, A2M, PTK2, RAPSN, SPARC, FASN, LSM5, FADS1, NMU, LAGE3, GSTT1, RPS4Y1, QKI, CD93, SORBS1,
S100A2, MRPS16, NIBAN1, NPIPB3, TUBA1A, RHOBTB1, TNS1, SCD, COCH, GUSBP3, NPY1R, SEMA4C, ZCCHC24, PTP4A3, RAB38, CHN2, STAB1, TXNDC9, POLG2, UQCR11, POLR1D, LCP1, CD200, AQP1, RNASE1,
AOC3, ACAT2, FEZ1, HOXB2, MPO, SERPINF1, ARHGAP29, LPAR6, DEGS1, DES, GIMAP6, ICAM2, G6PD, ENTPD1, MT1E, FABP4, BARD1, CPVL, ELOVL5, SFN, PTGIS, GIMAP4, ELK3, ASPN, TMEM204,
FILIP1L, METTL5, RGS5, ACTG2, PCP4, TEK, MSMO1, TM7SF2, MAGT1, EIF4EBP1, FSTL1, SCNN1A, TNFSF10, RBM3, TMEM63A, TIMP3, ACSL3, NUP43, UQCRQ, GALNT6, IL1RAP, LST1, FGFR1, MBD1, KLRB1,
F2R, ZBTB18, SFTPC, CCNI, IL1RN, LGALS1, PLAT, PRDX2, ZBTB20, HELLS, CTSH, PGC, MT2A, DNMT3A, DPYD, COQ8A, CNN1, DYNLL1, PRKAR1A, COXFA4, DUSP7, NID1, IGF1, SRP9, KCNS3,
LAPTM4B, ARMCX1, SQLE, DHCR7, PITPNC1, SORL1, RNASE6, AKR1B1, C1orf54, FBN2, GNG10, VWF, RNF144A, IDH2, CST3, LDLRAD4, MYLK, ZNF652, PLS3, LY86, TMEM14B, DCXR, FCGR2B, LHFPL6, MPHOSPH8,
ACP5, DCHS1, CEP170, HAL, MAGED1, CTSG, SLC25A15, P3H1, COQ2, SELL, ADAM9, TRMT2B, MICAL2, DYSF, PKD2, LMOD1, RPN2, ACVR1, LAMP3, BST2, CCND2, EPHX1, RPS17, ECHDC2, GTF3A,
CD48, SNRPD2, GPX3, CNNM3, GREM1, TNFSF4, TMX4, CD52, ATP5MC2, OAS1, THBS1, HAT1, SALL2, SPRR1B, MRPL57, GEM, CHCHD2, ALPK3, COX7B, CYP51A1, PHB2, SFTPA2, NDUFS1, SAMD4A, C4BPA,
ALOX15B, PIGG, ARHGEF40, SLC37A4, RNASE3, FGL2, FGL1, RNASEH2A, PDE2A, ERG, BMAL2, KLK12, HMGB3, ESD, TNFSF13B, CCL21, CARD8, BCS1L, LCN2, IMPA2, HAUS2, NUP210, RGS12, FXYD6, KANK2,
PRDX4, RIPOR2, CTNND1, NAP1L1, NDRG3, JAG1, IFITM1, SNX11, ACACB, CD84, HOPX, ERLIN2, PRR11, MNDA, P4HTM, NSD2, DCAF7, RNASE2, MYH10, ARID4A, FHL1, LARS1, ARL5A, CISH, TTI1

Decreased expression (249):
MAP7, TIMM22, DSP, USP7, SLC38A1, TFF1, ADM, PERP, KRT19, TPD52L1, S100P, GPNMB, HMGCS2, STMN2, TCN1, CARMIL1, HOXC6, CYBA, SLC1A1, NRCAM, CHI3L1, GLOD4, MAMLD1, BHLHE41, AUTS2,
SNAP25, NDRG1, LGALS4, AKR1C3, CNOT4, FNDC3B, CHGB, NFATC3, CXCL8, PGAM1, UAP1, PTCH1, MAGEA3, GSTA1, RCAN1, SIK1, KLF5, MAP3K5, TCAF1, EGR1, GRIA2, H2BC5, VSNL1, PITX3, H2AC6,
NEFM, LTF, EEF1A2, AMDHD2, PALLD, SLC2A5, PFKP, STC2, CA12, NEBL, F2RL1, GPM6A, ABCG2, FGFR3, ZIC1, STC1, POU4F1, KRT81, FTH1, CYP1B1, INA, ATP1B3, SLPI, ASS1, COBL,
MYOF, IGFBP4, GABRP, PGGHG, CH25H, RHOBTB3, TNFAIP6, HSP90AA1, TPD52, GSDMB, CRYAB, IFI16, GUCY2C, MUC5B, FABP7, FCGBP, SELENBP1, DDX21, LAMB1, ZBTB38, PAPSS1, NELL2, SERPINB5, AQP3, AKR1B10,
ARHGEF12, CLTB, DNAJC2, MARCKS, AK1, BAG1, SRPK2, AHNAK, TM4SF20, TMEM14A, SGK1, CLCA4, GALNT12, PENK, SDC2, PAX6, CRISP3, REEP1, LHFPL2, S100A10, RND3, KLF9, SYT1, PPFIA1, DEPTOR,
WNT5A, UBE2A, MFSD1, HEPH, FOXC1, CSGALNACT1, HK2, PKP2, RBM34, SLC39A14, KRT20, SH3GL2, EIF6, NRXN2, PFKFB3, STMN4, DYNC1I1, NCK1, CFAP298, CEACAM1, TAX1BP1, GATA6, TULP4, CTSD, RCHY1,
CALB1, C3orf52, RIMS3, ALDOB, GSTK1, SCGB2A2, CXCL5, BBOX1, PLP1, MED1, MET, BCCIP, HTRA1, SERPINA5, PCSK1, EPCAM, CYP3A5, SPP1, PFKL, RARRES1, IGFBP6, ATP6V0E1, CD14, MARCHF3, TFF2,
SOX4, MVP, SELENOP, CXCL3, SLC2A1, HSD11B2, COL1A2, DDIT3, DUOX2, CACNA1A, DUSP2, SLCO4A1, ZC3HAV1, FAM171A1, IFI27, MEN1, SLC35D1, CDK7, MTCH1, PTTG1IP, SERPINE2, SLC27A6, GPC5, KLF6, HMOX1,
RABGAP1, ERC2, ADD3, GAP43, TRAPPC10, CYP26B1, MID1, PBK, KCNK12, ARMCX6, TRIM36, HSPA4L, ANKRD6, GBP2, TXNIP, SLC39A8, CDS1, ALDH5A1, SLC22A5, PSCA, STAT1, RNF14, DRC9, GOLIM4, SLC14A1,
RUNDC3B, LASP1, MSL1, SLC4A4, SPATA20, TMEM45A, RRAS2, FOLR1, RGS13, H1-2, FOXD1, PODXL, DNAJA1, UGT8, BRD2, PMP2, SERINC5, TAC1, OSR2, MAN1A1, CLINT1, PSMC2, ADAM23, INSM1
